Gene set: CPC001 VCAP 6H-pyrrolidinedithiocarbamate ammonium-10.0
Species: Homo sapiens
Database: Enrichr library LINCS L1000 Chem Pert
Set type: genes differentially expressed after treatment with a drug or compound
Resource: https://clue.io/

Up-regulated or higher (26):
ITGA5 ERLIN1 PDIA5 CASKIN2 ANKRD12 HUS1 CDHR1 PLPBP HSPH1 KRT31 YME1L1 ERGIC3 DICER1 SYNGR3 INVS MYLK EP300 CD81 ZNF586 MELK CEP97 RNF34 CAPRIN1 CLN3 HSP90B1
PTK2B

Down-regulated or lower (4):
ACOX1 COPB2 GABRR2 NIPSNAP1
